Organism: Homo sapiens
Source: Harmonizome dataset LINCS L1000 CMAP Signatures of Differentially Expressed Genes for Small Molecules
Set type: small molecule perturbation
Association: gene-small molecule associations by differential expression of gene following small molecule perturbation
Measurement: gene expression by L1000 assay

Increased expression (39):
DUSP5, GSTM3, NRIP1, CES1, KRT15, DUSP2, SERPINF1, LTF, SLC26A2, TFF3, REEP1, MLF1, PIP, GAS7, 1060P11.3, HOXC6, STMN2, AQP1, ATF3, TICAM1, PRKAR2B, JADE2, PPOX, TIPARP, TSPAN8,
UGT2B28, MYH11, TFAP2B, STEAP1, HMGCS2, TFF1, SNAP25, TSPAN13, LEF1, SFN, KLF4, TNFAIP3, NELL2, COL11A1

Decreased expression (33):
ADAMTS5, AGPAT5, AURKA, CAMK2N1, CANT1, CDC25B, CDKN2A, CRABP2, CXCL14, EIF5, FAS, FSTL1, GABRP, HBB, HLA-DQA1, IL1R1, KAZN, KLK5, MED13, NFIB, NUP85, OPN3, PEG10, PLK1, RAD21,
SLC6A14, TFPI2, TMX4, TYMS, VGLL1, WIPI1, ZHX2, ZMIZ1

Gene list: BRD-K99545815_PF-562271_SKBR3_3_h_3.33_um
